# CPC006 NCIH2073 6H-gemcitabine-0.08

Organism: Homo sapiens
Source: Enrichr library LINCS L1000 Chem Pert
Set type: genes differentially expressed after treatment with a drug or compound
Resource: https://clue.io/

Up-regulated or higher (50):
- CBX3 (chromobox 3)
- DUSP3 (dual specificity phosphatase 3)
- ASB4 (ankyrin repeat and SOCS box containing 4)
- NUFIP1 (nuclear FMR1 interacting protein 1)
- RRP1B (ribosomal RNA processing 1B)
- IGF1R (insulin like growth factor 1 receptor)
- DEFB1 (defensin beta 1)
- PRKAR1A (protein kinase cAMP-dependent type I regulatory subunit alpha)
- FOXJ3 (forkhead box J3)
- FBXL12 (F-box and leucine rich repeat protein 12)
- CACNA1G (calcium voltage-gated channel subunit alpha1 G)
- HUS1 (HUS1 checkpoint clamp component)
- H4C4 (H4 clustered histone 4)
- DBT (dihydrolipoamide branched chain transacylase E2)
- SNHG20 (small nucleolar RNA host gene 20)
- CEP164 (centrosomal protein 164)
- DOCK9 (dedicator of cytokinesis 9)
- ETF1 (eukaryotic translation termination factor 1)
- GABRP (gamma-aminobutyric acid type A receptor subunit pi)
- ACO2 (aconitase 2)
- ZNF10 (zinc finger protein 10)
- IFT81 (intraflagellar transport 81)
- APOBEC3B (apolipoprotein B mRNA editing enzyme catalytic subunit 3B)
- ENOX2 (ecto-NOX disulfide-thiol exchanger 2)
- ALDH3B1 (aldehyde dehydrogenase 3 family member B1)
- PRR5 (proline rich 5)
- APOBEC3A (apolipoprotein B mRNA editing enzyme catalytic subunit 3A)
- IER3 (immediate early response 3)
- PKIG (cAMP-dependent protein kinase inhibitor gamma)
- CYP1A2 (cytochrome P450 family 1 subfamily A member 2)
- C6orf62 (chromosome 6 open reading frame 62)
- MAN2B1 (mannosidase alpha class 2B member 1)
- XK (X-linked Kx blood group antigen, Kell and VPS13A binding protein)
- MLEC (malectin)
- GPATCH8 (G-patch domain containing 8)
- HIF1A (hypoxia inducible factor 1 subunit alpha)
- CAST (calpastatin)
- JPT2 (Jupiter microtubule associated homolog 2)
- ARMH3 (armadillo like helical domain containing 3)
- FZD1 (frizzled class receptor 1)
- ELAC2 (elaC ribonuclease Z 2)
- MAT2A (methionine adenosyltransferase 2A)
- SEC63 (SEC63 protein translocation regulator)
- BCL7A (BAF chromatin remodeling complex subunit BCL7A)
- LHCGR (luteinizing hormone/choriogonadotropin receptor)
- GUF1 (GTP binding elongation factor GUF1)
- BHMT2 (betaine--homocysteine S-methyltransferase 2)
- CCNH (cyclin H)
- ARID4B (AT-rich interaction domain 4B)
- NFIB (nuclear factor I B)

Down-regulated or lower (55):
- CACNA1I (calcium voltage-gated channel subunit alpha1 I)
- CFAP68 (cilia and flagella associated protein 68)
- CD33 (CD33 molecule)
- DAXX (death domain associated protein)
- GATA3 (GATA binding protein 3)
- CLEC7A (C-type lectin domain containing 7A)
- CASP1 (caspase 1)
- GOLGB1 (golgin B1)
- DMP1 (dentin matrix acidic phosphoprotein 1)
- ASMT (acetylserotonin O-methyltransferase)
- DPT (dermatopontin)
- ASIC2 (acid sensing ion channel subunit 2)
- FTSJ1 (FtsJ RNA 2'-O-methyltransferase 1)
- HBB (hemoglobin subunit beta)
- ASB1 (ankyrin repeat and SOCS box containing 1)
- CORO1A (coronin 1A)
- CCDC33 (coiled-coil domain containing 33)
- IGF2BP2 (insulin like growth factor 2 mRNA binding protein 2)
- KLHL26 (kelch like family member 26)
- ARHGAP33 (Rho GTPase activating protein 33)
- RAB27A (RAB27A, member RAS oncogene family)
- CCL5 (C-C motif chemokine ligand 5)
- FAM163A (family with sequence similarity 163 member A)
- HLA-DRA (major histocompatibility complex, class II, DR alpha)
- APMAP (adipocyte plasma membrane associated protein)
- MAU2 (MAU2 sister chromatid cohesion factor)
- ACTG1 (actin gamma 1)
- EHMT1 (euchromatic histone lysine methyltransferase 1)
- MYL9 (myosin light chain 9)
- FAM149B1 (family with sequence similarity 149 member B1)
- MTCL1 (microtubule crosslinking factor 1)
- DCAF8 (DDB1 and CUL4 associated factor 8)
- BCR (BCR activator of RhoGEF and GTPase)
- AFF1 (ALF transcription elongation factor 1)
- OXCT1 (3-oxoacid CoA-transferase 1)
- AFM (afamin)
- PRB1 (proline rich protein BstNI subfamily 1)
- DLGAP4 (DLG associated protein 4)
- ENPP1 (ectonucleotide pyrophosphatase/phosphodiesterase 1)
- NPFFR1 (neuropeptide FF receptor 1)
- CCL18 (C-C motif chemokine ligand 18)
- ATP5MJ (ATP synthase membrane subunit j)
- CAPRIN1 (cell cycle associated protein 1)
- CCDC15 (coiled-coil domain containing 15)
- CUL4B (cullin 4B)
- OXA1L (OXA1L mitochondrial inner membrane insertase)
- CDC14B (cell division cycle 14B)
- AGXT (alanine--glyoxylate aminotransferase)
- CNTLN (centlein)
- TMEM230 (transmembrane protein 230)
- BAD (BCL2 associated agonist of cell death)
- HROB (homologous recombination factor with OB-fold)
- EIF5A (eukaryotic translation initiation factor 5A)
- ARHGAP25 (Rho GTPase activating protein 25)
- PWP1 (PWP1 homolog, endonuclein)
